Organism: Homo sapiens
Source: Enrichr library LINCS L1000 Chem Pert
Set type: genes differentially expressed after treatment with a drug or compound
Resource: https://clue.io/

Up-regulated or higher (54):
LOC440434, SLC27A3, CCKBR, FER, CHRDL1, CLPX, CLOCK, DLGAP4, ETS2, GAS2, CA12, FGA, AOX1, ABL1, GMNN, CDC45, DSG2, CFAP45, AGL, CRK, HNRNPA3, CLCN7, RASA1, CACYBP, TMEM109,
LOX, BET1, ADAM23, BNIP3L, ARHGAP28, SLC1A4, FN1, CD81, PTK2B, EP400, ALOX5AP, B9D2, ANKRD12, CLN3, CDHR1, GNB5, CCN2, ABCG1, CBFA2T2, SYNGR3, BNC2, NAXD, EP300, EDA, RPL39L,
BATF, ATXN7L1, LOXL1, MCTP1

Down-regulated or lower (44):
- ACTL7A (actin like 7A)
- ADAMTS8 (ADAM metallopeptidase with thrombospondin type 1 motif 8)
- ADGRE5 (adhesion G protein-coupled receptor E5)
- AKTIP (AKT interacting protein)
- ANGPT2 (angiopoietin 2)
- ANKRD2 (ankyrin repeat domain 2)
- APOOL (apolipoprotein O like)
- ARL6IP1 (ARL6 interacting reticulophagy regulator 1)
- C2 (complement C2)
- CACNG4 (calcium voltage-gated channel auxiliary subunit gamma 4)
- CARHSP1 (calcium regulated heat stable protein 1)
- CHN1 (chimerin 1)
- CLCNKB (chloride voltage-gated channel Kb)
- CNOT6 (CCR4-NOT transcription complex subunit 6)
- CPSF7 (cleavage and polyadenylation specific factor 7)
- DPT (dermatopontin)
- DPYSL4 (dihydropyrimidinase like 4)
- DSP (desmoplakin)
- DYNC1LI2 (dynein cytoplasmic 1 light intermediate chain 2)
- DYRK2 (dual specificity tyrosine phosphorylation regulated kinase 2)
- EIF1AX (eukaryotic translation initiation factor 1A X-linked)
- ELK4 (ETS transcription factor ELK4)
- FAM50A (family with sequence similarity 50 member A)
- GABRA6 (gamma-aminobutyric acid type A receptor subunit alpha6)
- H2BC8 (H2B clustered histone 8)
- HNRNPH2 (heterogeneous nuclear ribonucleoprotein H2)
- KNL1 (kinetochore scaffold 1)
- LAG3 (lymphocyte activating 3)
- LLPH (LLP homolog, long-term synaptic facilitation factor)
- MAP2K2 (mitogen-activated protein kinase kinase 2)
- ME2 (malic enzyme 2)
- MST1R (macrophage stimulating 1 receptor)
- MTCL1 (microtubule crosslinking factor 1)
- MTMR7 (myotubularin related protein 7)
- NCR3 (natural cytotoxicity triggering receptor 3)
- NOLC1 (nucleolar and coiled-body phosphoprotein 1)
- NR3C1 (nuclear receptor subfamily 3 group C member 1)
- POLG2 (DNA polymerase gamma 2, accessory subunit)
- RFX5 (regulatory factor X5)
- RNPS1 (RNA binding protein with serine rich domain 1)
- RRP1B (ribosomal RNA processing 1B)
- SATB1 (SATB homeobox 1)
- SGF29 (SAGA complex associated factor 29)
- TACC2 (transforming acidic coiled-coil containing protein 2)

Gene set: CPC014 HEPG2 6H-BRD-U64289953-10.0
